Organism: Mus musculus
Source: Enrichr library RummaGEO DrugPerturbations 2025
Set type: genes differentially expressed after treatment with a drug or compound
Resource: https://rummageo.com/

Down-regulated or lower (1045):
Aamdc, Dcc, Abhd11, Acbd6, Acot13, Acyp1, Adgrv1, Agxt2, Akr7a5, Alkbh7, Alpk2, Amer1, Anapc11, Anapc13, Anapc15, Ang, Angptl1, Antkmt, Ap1s3, Ap2s1, Apoa2, Apoc1, Apoc2, Apoc3, Apoc4,
Apom, Aprt, Aqp7, Arf5, Arl3, Arln, Arpc4, Arpp19, Asphd1, Atox1, Atp2b4, Atp5f1c, Atp5f1d, Atp5f1e, Atp5if1, Atp5mc1, Atp5mc3, Atp5me, Atp5mf, Atp5mg, Atp5mj, Atp5mk, Atp5pd, Atp5pf, Atp5po,
Atp6v0b, Atp6v0e, Atp6v1e1, Atp6v1f, Atp6v1g1, Atraid, Atrip, Aup1, Aurkaip1, Aven, Avpi1, B3gnt8, B4galt6, Banf1, Banp, Bbip1, Bbln, Bcl7c, Bco1, Bfar, Bloc1s1, Blvrb, Bmp4, Bnip1, Bola1,
BOLA2B, Bola3, Borcs7, Brk1, Brms1l, Bsg, C8g, Ca5b, Cabp7, Cacna1d, Cacng4, Cadm1, Calb1, Capn12, Castor2, Cbx6, Ccdc107, Ccdc138, Ccdc152, Ccdc24, Ccdc34, Ccdc63, Ccs, Cd274, Cd47,
Cd72, Cdc26, Cdc42ep2, Cdk15, Cdk4, Cdk5, Cebpzos, Cela1, Celf2, Cenpv, Cenpx, Cep85, Cfap119, Cfap65, Chchd1, Chchd10, Chchd2, Chchd5, Chchd7, Chek2, Chrac1, Churc1, Cib2, Cisd1, Cisd3,
Cks2, Cldn3, Clec4g, Cmc1, Cmc2, Cmc4, Cmtm8, Cnga1, Cnmd, Cnn2, Cnpy2, Cntd1, Cntnap2, Coa3, Coa6, Commd1, Commd4, Commd5, Comtd1, Cops6, Cops9, Coq10a, Cox14, Cox16, Cox17,
Cox19, Cox20, Cox4i1, Cox5a, Cox5b, Cox6a1, Cox6b1, Cox6c, Cox7a1, Cox7a2, Cox7a2l, Cox7b, Cox7c, Cox8a, Coxfa4, Cplane2, Cpsf4l, Cracr2b, Csnk2b, Csrnp2, Csrp2, Csrp3, Cstb, Cstpp1, Ctcfl,
Cuedc1, Cuedc2, Cuta, Cxcr2, Cyb561d2, Cyb5a, Czib, Dad1, Dbi, Dbndd2, Dbt, Dcbld2, Dcst1, Dctn3, Dctn5, Dctpp1, Ddrgk1, Ddt, Dexi, Dio2, Dkk2, Dlec1, Dmac1, Dnah14, Dnajc15,
Dnajc19, Dnajc30, Dnase2a, Dnph1, Dok5, Dpcd, Dph3, Dpm1, Dpm2, Dpm3, Dppa2, Dpysl2, Drap1, Dusp23, Dusp28, Dvl2, Dynll1, Dynlrb1, Ebf1, Ebp, Ebpl, Echdc2, Eci1, Edf1, Eef1b2,
Eef1d, Eef1g, Eef2kmt, Egfl7, Eif3f, Eif3k, Eif4e3, Eif4ebp1, Eif4ebp3, Eif5b, Elob, Eloc, Elof1, Elp6, Emc6, Eme1, Emg1, Emp2, Emsy, Endog, Enho, Eomes, Epha5, Eri3, Erp29,
Etfb, Eva1b, Exosc4, Exosc5, F10, Fabp1, Fabp4, Faim2, Fam124a, Fam162a, Fam174c, Fam177a, Fau, Fbxl2, Fbxo43, Fbxw7, Fdx1, Fdx2, Ferry3, Fetub, Fgf15, Fgf6, Fhl3, Fis1, Fkbp2,
Fkbp3, Fmc1, Fn3k, Fndc5, Foxp1, Foxp2, Foxp3, Frrs1l, Fth1, FTL, Fuom, Fxn, Fxyd1, Fyb1, Gabarap, Gabra2, Gadd45gip1, Gamt, Gapdh, Garnl3, Gchfr, Gfer, Ghdc, Gjc3, Glmp,
Glrx2, Glrx5, Cycs, Gm21992, Gmfg, Gnat1, Gnaz, Gng11, Gng5, Gpihbp1, Gpx1, Grik2, Grk1, Grpel1, Grtp1, Gstk1, Gstt1, Gstz1, Gtf2h5, Gulp1, Gxylt2, H2ac19, H2aj, H2az2, Haao,
Hacd1, Hamp, Haus1, Hcfc1r1, Hddc3, Hdgfl1, Higd1a, Higd2a, Hint1, Hint2, Hint3, Hmgn1, Hnrnpr, Hoxa7, Hras, Hsbp1, Hsd17b10, Hsd17b8, Hspe1, Hypk, Iah1, Idnk, Ier3ip1, Ift20, Ift25,
Imp3, Igflr1, Il11, Il17f, Il23a, Il31ra, Il36g, Immp1l, Immp2l, Inmt, Inpp1, Iqcb1, Isca2, Iscu, Itgb6, Bri3, Ivl, Izumo4, Jkamp, Jmjd8, Jtb, Kbtbd3, Kcna2, Kcnh7, Kcnk3,
Kctd14, Kdg4, Kl, Klf2, Klhl31, Klhl32, Klhl33, Klkb1, Krtcap2, Lage3, Lamtor1, Lamtor2, Lamtor4, Lamtor5, Larp4b, Leap2, Lect2, Leng9, Lgals1, Lias, Lin37, Lix1, Llph, Lmo4, Lmx1b,
Lratd1, Sap25, Lrrc4b, Lrrc61, Lrrtm1, Lsm10, Lsm2, Lsm3, Lsm6, Lsm7, LTO1, Lyrm4, Maf, Magt1, Malsu1, Maml2, Map1lc3a, Mapt, Mbd4, Mc1r, Mcee, Mcrip1, Mcrip2, Mcts1, Mdp1,
Mea1, Med11, Med28, Metrn, Mettl1, Mettl23, Mettl26, Mgst3, Micos10, Micos13, Mien1, Mif, Miga1, Mix23, Mmrn2, Mob4, Mospd3, Mpc2, Mpnd, Mpv17l2, Mrpl11, Mrpl12, Mrpl13, Mrpl14, Mrpl15,
Mrpl17, Mrpl18, Mrpl19, Mrpl2, Mrpl20, Mrpl21, Mrpl24, Mrpl27, Mrpl28, Mrpl30, Mrpl33, Mrpl34, Mrpl35, Mrpl36, Mrpl40, Mrpl42, Mrpl43, Mrpl46, Mrpl47, Mrpl48, Mrpl51, Mrpl52, Mrpl53, Mrpl54, Mrpl55,
Mrpl57, Mrpl58, Mrps12, Mrps14, Mrps15, Mrps16, Mrps17, Mrps18a, Mrps18c, Mrps21, Mrps24, Mrps25, Mrps26, Mrps33, Mrps34, Mrps28, Mrps35, Mrps6, Mrps7, Msl1, Msrb1, Mterf4, Mthfs, Mtln, Mtres1, Mvb12a,
Mydgf, Myl12b, Myl6, Mylk4, Myoz3, Naa10, Naa38, Naca, Nagk, Nanog, Ncam1, Ncbp2as2, Ncmap, Ndufa1, Ndufa11, Ndufa12, Ndufa13, Ndufa2, Ndufa3, Ndufa5, Ndufa6, Ndufa7, Ndufa8, Ndufab1, Ndufaf3,
Ndufaf8, Ndufb1, Ndufb10, Ndufb11, Ndufb2, Ndufb3, Ndufb4, Ndufb5, Ndufb6, Ndufb7, Ndufb8, Ndufb9, Ndufc1, Ndufc2, Ndufs3, Ndufs4, Ndufs5, Ndufs6, Ndufs7, Ndufs8, Ndufv2, Ndufv3, Nedd8, Nenf, Neurod2,
Nfia, Nfib, Nhp2, Nhsl2, Nin, Ninj1, Nkx2-1, Nlrc4, Nme3, Nop10, Nop16, Nop9, Nova1, Npc2, Npff, Npffr1, Nras, Nsun5, Nt5c, Ntan1, Ntm, Nudt16, Nudt16l1, Nudt8, Oaz1,
Oaz3, Or10a4, Or1r1, Or2h2, Or4q3, Or6a2, Orm1, Oscp1, Ost4, Otub1, Ovca2, Oxld1, Oxt, P2rx4, Pabpn1, Park7, Pate1, Pax6, Paxx, Pbdc1, Pbxip1, Pcbd1, Pcbd2, Pcdhgc4, Pcp4l1,
Pcsk4, Pdcd5, Pde6a, Pde6g, Pebp1, Pecam1, Peli1, Pemt, Pet100, Pex39, Pfdn1, Pfdn2, Pfdn5, Pfdn6, Pfn1, Pggt1b, Phactr1, Phkg1, Phkg2, Phpt1, Phyhd1, Pigbos1, Pigp, Pin1, Pin4,
Piwil4, Pla2g12a, Plac9, Pld5, Plin1, Plp1, Plppr4, Pnpla1, Polr1d, Polr1g, Polr1h, Rbp4, Polr2f, Polr2i, Polr2j, Polr2l, Polr3gl, Polr3h, Pomp, Pop5, Pou5f2, Pp2d1, Ppa2, Ppdpf, Ppfia2,
Ppia, Ppib, Ppih, Ppp1r14b, Ppp1r16b, Prdx1, Prdx2, Prdx5, Prelid1, Prkrip1, Prss53, Prune2, Prxl2b, Psen2, Psenen, Psma3, Psma7, Psmb1, Psmb10, Psmb2, Psmb3, Psmb4, Psmb5, Psmb6, Psmb9,
Psmc3ip, Psmd8, Psmd9, Psmg2, Psmg3, Psmg4, Ptgds, Ptges3l, Ptms, Ptpmt1, Ptpn18, Ptprcap, Pts, Pwwp3a, Pxmp2, Pyurf, Rab24, Rab3c, Rab5if, Rabac1, Rack1, Rad51b, Rad9a, Rad9b, Rarres2,
Rasgrp4, Rbis, Rbx1, Rdh5, Rdm1, Rex1bd, Rfc5, Rgs17, Rgs7bp, Rgs9, Rilpl2, Rmdn1, Rmnd1, Rnaseh2c, Rnasek, Rnf149, Rnf167, Sag, Romo1, Rp9, Rpain, Rpgrip1, Rpl10a, Rpl11, Rpl12,
Rpl13, Rpl13a, Rpl14, Rpl15, Rpl17, Rpl18, Rpl18a, Rpl19, Rpl21, Rpl22, Rpl23, Rpl23a, Rpl24, Rpl26, Rpl27, Rpl27a, Rpl28, Rpl29, Rpl3, Rpl30, Rpl31, Rpl32, Rpl34, Rpl35, Rpl35a,
Rpl36, Rpl36a, Rpl36al, Rpl37a, Rpl38, Rpl39, Rpl41, Rpl5, Rpl6, Rpl7, Rpl7a, Rpl8, Rpl9, Rplp0, Rplp1, Rplp2, Rpp21, Rpp25l, Rps10, Rps11, Rps13, Rps14, Rps15, Rps15a, Rps16, Rps17,
Rps18, Rps19, Rps19bp1, Rps2, Rps20, Rps21, Rps23, Rps24, Rps25, Rps26, Rps27a, Rps27l, Rps28, Rps29, Rps3, Rps3a1, Rps4x, Rps5, Rps6, Rps6kb2, Rps6kl1, Rps7, Rps8, Rps9, Rpsa,
Rras, Rtn2, Rtraf, Runx1t1, S100a1, S100a11, S100a13, S100a16, Samd15, Samd5, Sap18, Sap30l, Saysd1, Sdhaf1, Sdhaf4, Sdhb, Sec11c, Sec61b, Sec61g, Sec62, Selenoh, Selenom, Selenow, Sem1, SERF1B,
Serf2, Sf3b5, Sf3b6, Sfpq, Sfxn3, Sgpp2, Sh3bgrl3, Shank1, Sharpin, Shh, Shisa5, Shld1, Sirt3, Siva1, Sla2, Slc12a8, Slc22a3, Slc35f1, Slc39a2, Slc51a, Slc6a1, Slc6a20b, Slc6a5, Slc9a7, Slirp,
Slitrk2, SLX1A, Smco4, Smdt1, Smim11, Smim12, Smim19, Smim20, Smim26, Smlr1, Smpd4, Snapc5, Snf8, Snrpc, Snrpd1, Snrpd2, Snrpe, Snrpf, Snrpg, Snu13, Snx22, Sod1, Sox9, Spats1, Sphkap,
Sra1, Srek1ip1, Ss18l2, Ssbp1, Ssbp3, Ssna1, Ssr4, Stag3, Stap2, Stmp1, Strip2, Stx11, Stx19, Stx4a, Stx8, Sumf2, Supt4a, Surf1, Sv2c, Svbp, Syn3, Sys1, Syt11, Taf10, Tapbp,
Tatdn1, Tbata, Tbca, Tbx18, Tcf7l2, Tctn2, Tecpr1, Tex264, Tfb1m, Tfcp2, Thap3, Thg1l, Timm10, Timm10b, Timm13, Timm17b, Timm22, Timm8b, Timm9, Timmdc1, Tk1, Tlcd2, Tle5, Tm2d2, Tm2d3,
Tma7, Tmed5, Tmem126a, Tmem134, Tmem147, Tmem150a, Tmem160, Tmem179b, Tmem203, Tmem205, Tmem208, Tmem217b, Tmem218, Tmem219, Tmem223, Tmem234, Tmem254, Tmem256, Tmem258, Tmem50a, Tmem60, Tmem86b, Tmem88, Tmem9, Tmsb10,
Tmsb4x, Tmt1b, Tnfsf12, Tnfsf15, Tnrc6a, Tomm22, Tomm5, Tomm6, Tomm7, Trabd2b, Trank1, Trappc1, Trappc2l, Trappc4, Trappc6a, Trim2, Trim67, Trir, Trmt112, Trpt1, Tsacc, Tspo, Tsr3, Tst, Tstd1,
Ttr, Ttyh1, Tubgcp6, Tug1, Tulp3, Txn1, Txndc12, Txndc17, Txnl4a, Tzmp1, Ubald2, Ubash3a, Ube2k, Ube2r2, Ubl5, Ubn2, Ubtfl1, Ubxn11, Ubxn6, Ufc1, Ulk4, Unc13a, Uqcc2, Uqcc3, Uqcc5,
Uqcr10, Uqcr11, Uqcrb, Uqcrh, Uqcrq, Urod, Use1, Usp50, Utp11, Uxt, Vamp5, Vamp8, Vegfb, Vkorc1, Vmo1, Vps25, Vps50, Vti1b, Vwa7, Washc3, Wdr38, Wdr83os, Wnt4, Wt1, Xpo4,
Yif1a, Ypel3, Zap70, Zbtb45, Zbtb7a, Zbtb8os, Zcrb1, Zdhhc20, Zdhhc22, Zfhx3, Zfp329, Zfp524, Zfp827, ZNF3, ZNF582, Znhit1, Zranb1, Zswim7

Gene list: GSE62843,GSE64371 2 V 3 FURAN MOUSE
Study: GSE62843, GSE64371
